Organism: Homo sapiens
Source: Enrichr library LINCS L1000 Chem Pert
Set type: genes differentially expressed after treatment with a drug or compound
Resource: https://clue.io/

Up-regulated or higher (26):
- PATZ1 (POZ/BTB and AT hook containing zinc finger 1)
- PRR14 (proline rich 14)
- ZNF148 (zinc finger protein 148)
- GYG2 (glycogenin 2)
- PPP2R5D (protein phosphatase 2 regulatory subunit B'delta)
- AGRN (agrin)
- IGF1R (insulin like growth factor 1 receptor)
- ADCY9 (adenylate cyclase 9)
- CLN8 (CLN8 transmembrane ER and ERGIC protein)
- ANK2 (ankyrin 2)
- AP1S1 (adaptor related protein complex 1 subunit sigma 1)
- WWC2 (WW and C2 domain containing 2)
- SPIDR (scaffold protein involved in DNA repair)
- ADAR (adenosine deaminase RNA specific)
- CAPN10 (calpain 10)
- RBM6 (RNA binding motif protein 6)
- AFF1 (ALF transcription elongation factor 1)
- FERMT2 (FERM domain containing kindlin 2)
- CTTN (cortactin)
- KCNA2 (potassium voltage-gated channel subfamily A member 2)
- MIIP (migration and invasion inhibitory protein)
- DKK3 (dickkopf Wnt signaling pathway inhibitor 3)
- FPGS (folylpolyglutamate synthase)
- GZMK (granzyme K)
- ZNF132 (zinc finger protein 132)
- TCP11L1 (t-complex 11 like 1)

Down-regulated or lower (4):
ASGR2, BECN1, FGFR2, GAS2

Gene set: CPC012 MCF7 6H-BRD-K10010115-10.0
